Organism: Homo sapiens
Source: Enrichr library L1000 Kinase and GPCR Perturbations
Set type: genes differentially expressed after knockdown, knockout, mutation or overexpression of the named gene
Resource: https://clue.io/

Up-regulated or higher (300):
ABCC8, ABCD4, ACIN1, ACOX3, ADAM3A, ADAMTS13, ADGB, ADRB1, AGBL3, AGFG2, AKAP7, ALPP, AMELX, ANGEL1, ANKLE2, APOOL, ARHGAP28, ARHGEF6, ART3, ASMT, ATN1, B3GAT1, BAIAP2L2, BBS7, BEX1,
BLTP1, BMAL2, BPESC1, BRINP2, BTBD7, BTN2A1, C19orf73, C2CD3, CADPS, CANT1, CAPN11, CCDC144A, CCDC57, CEACAM3, CEACAM7, CFAP44, CFAP68, CFAP69, CFTR, CHRNB3, CHRNB4, CHRND, CLCA3P, CLDN11, COLQ,
CRYBA2, CRYBG2, CSRNP2, CTIF, CTNND2, CYRIB, CZIB, DCAF10, DDB1, DDR1-DT, DDX52, DKFZP547G183, DLD, DLG5, DLST, DNAH3, DNAH9, DNAI2, DOCK6, DOK2, DOT1L, DPF3, DPP6, EBF2, EED,
EFCAB6, EFNB1, ELP6, FAM114A2, FAM169A, FAM186A, FAT2, FLJ11292, FLT3, FN3K, FOXD3, FRAT2, FSTL4, FUT3, FZD9, G3BP1, GCM2, GDPD5, GGA1, GIP, GJB3, GNB1L, GNB3, GOLGA2P5, GPC1,
GPR63, GUCY2C, H2BC21, H3-4, H3C8, HCAR3, HCN4, HEXA-AS1, HIF1AN, HMHB1, HNRNPA3P1, HOOK2, HOXA1, HOXC8, HRC, HS3ST3B1, HSD3B1, HTR7P1, HUWE1, HYAL4, IFT25, IFT38, IGHMBP2, IKZF2, IMPDH2,
IMPG2, INSL5, INSL6, INTS13, INTS3, ISOC1, ITSN1, KCNH4, KCNV2, KIF26B, KLHDC8A, KLHL12, KLRA1P, KNL1, KNTC1, KRT35, KRTAP1-3, KRTAP4-7, KRTAP9-9, L3MBTL1, LGR5, LINC00588, LOC100130741, LOC1720, LOC339290,
LOC399904, LOC647070, LRRN2, LRRTM4, MAGEC3, MAGIX, MAPK11, MARK3, MBTD1, MCF2, MGAT3, MGC13053, MLNR, MNX1, MOSPD2, MRPS28, MS4A6A, MTUS2, NACA2, NAG18, NEURL1, NEUROG1, NFKB2, NLGN3, NPHP1,
NPR3, NPRL3, NR2E3, NRIP2, NXF2, NXPH4, OR10H1, OR3A1, OR7E19P, PALLD, PAPOLB, PARD6B, PCDH11X, PCDH8, PCNX1, PFDN4, PHAF1, PLA2R1, PLCH1, PLEKHG3, POU1F1, POU4F3, PPARA, PPFIA3, PRKAG2,
PRMT8, PRO2964, PTGS2, PTPN21, PTPN6, RAB30, RAD52, RAP1A, RAPGEF3, RBMS2, RBMXL2, RBMY2FP, RFPL1, RGS6, RIPK1, RNF220, RPA4, RPGRIP1L, RPL7, S1PR5, SASH3, SATB1, SCN11A, SCN2B, SELL,
SEMA6A, SEMA6D, SERPINB7, SETBP1, SGSH, SIK2, SLC12A4, SLC15A1, SLC25A31, SLC2A11, SLC4A10, SLC4A3, SLC7A10, SLC9A5, SLITRK3, SMAD3, SMARCA1, SMG6, SOCS7, SPATA1, SPATA6, SPICE1, ST3GAL6, ST7, ST8SIA5,
STAT6, STK10, STRAP, SULT1E1, SYCE1L, TAF7L, TAS2R8, TAS2R9, TAX1BP1, TBX1, TECPR2, TEX12, TLN2, TLR2, TMEM40, TMEM97, TNFAIP1, TNFSF18, TNKS, TNNI3K, TP53I11, TRAPPC2L, TRIM23, TRIM29, TRIM46,
TRMT44, TSHZ2, TTYH1, TXK, TXNL4B, VENTXP1, VHL, VPS39, WDR73, WIF1, WNT6, WRNIP1, WTAP, WWP2, ZFP2, ZFPL1, ZNF133, ZNF214, ZNF224, ZNF355P, ZNF362, ZNF471, ZNF613, ZNF81, ZSCAN2

Down-regulated or lower (300):
STAG2, STAT2, LOC400084, CPN1, SLC61A1, UNC13A, EPO, CPOX, MAN1A2, TSBP1, POMGNT1, PTPN3, THAP11, TNFRSF21, GPR143, ZC3H13, ALX4, PRR14L, SLCO1B3, BCAP29, TUBA3D, IGLV6-57, IQSEC1, ADRA1A, TBX4,
CLN6, EVL, CDKN2A-AS1, KRT18, GDF15, CHST11, CTNS, USP22, SLC27A5, SHPK, CD300C, TIE1, MARS1, NCAPH2, PLSCR3, CERT1, KCNAB2, MAP1LC3C, PRDM16, TBXAS1, BORCS6, PAGR1, VSTM4, OTUD7B, LOC100505960,
RBP1, FMO1, OCLM, BIRC5, ELK4, GMEB2, RAE1, TYW1, GRM1, CTSD, LAIR2, TAFAZZIN, GPATCH4, EEF1E1, RECQL4, PRLH, KCTD15, KIAA1549L, TRIM10, AQP6, MCM3, COIL, URM1, GPR31, POP7,
APH1B, LGALS13, RPL13A, JAK3, TYW2, KAT8, PHLDA1, KCNC2, FASTKD3, SPRY2, TTC12, RMDN3, SYNGR3, CARD9, GAS8-AS1, PHOX2A, GMEB1, NAGLU, TNFRSF17, ADCY10, SPACA1, PRPF38B, DHTKD1, SNTB2, CD28,
PARP1, PDE6H, MTMR4, POU3F3, CABP1, PPM1B, NUP188, H1-5, BCL7C, EDEM1, TOLLIP, CAMK2N1, RPL7A, EEF1A1, ZSWIM8, CLPP, UNC5C, IGLV3-19, MYDGF, SMC5, SLC22A6, ARMC7, BCL2L11, TDRD3, DCTPP1,
SDF2L1, LIM2, ORC4, SLC38A2, ZNF174, IGKC, SPRY4, SOS2, SLC25A42, ALKBH1, OSM, ADAMTS2, MACROH2A2, UBOX5, DICER1, PEG10, F2RL3, STEEP1, PKD2L1, HAND2, SRSF10, DDX47, CHODL, NDUFA9, H4C1,
EFNA5, ARMCX5, LOC145678, SZRD1, TFEB, PIK3R4, EIF5A, INTS15, TCP10L3, SNRPB2, HSPH1, PLA1A, NOL4, LEPROTL1, PROS1, CACNA2D1, SLC33A1, CYFIP2, TLL1, TRBV10-2, IRGC, PFKFB4, RPS10, SNRNP25, KRT84,
NUP37, VAMP5, KIF20B, MOS, CHRNB2, GAGE1, EGFR, HTR5A, SLC25A14, SQSTM1, RPS12, PUF60, ZZEF1, SPAG7, GGA2, CCAR2, KCNQ4, MIR622, PRKAB1, EGLN1, CCR6, PURG, OPRM1, PIGH, THOC7,
ZPR1P1, TOR1A, PCDHB11, TSSK1B, COMMD4, RPS24, CLTB, SLC16A7, MGAT5, RPLP0, TMEM222, COPB2, H2BC13, IGH, TGM4, VAX2, MICU2, THAP1, HDHD3, KCNE1, CBR1, CRTC1, TACO1, MT2A, LSM12,
BICRAL, ACO2, RPL29, KDELR3, SVIL, LRRC41, PGRMC1, PES1, COX7B, LIG1, CDY1, ZCCHC8, ZNF639, SLC35D1, PTTG3P, MBL2, VWA7, KIF18A, REXO4, MT1X, PTPRS, BCL9, WWTR1, PSMD12, PLP2,
RNF138, GPR107, PLIN2, ZBP1, GNAS, ITGB1, SLC38A12, PVT1, CCDC85B, BACH2, PCDHA2, SLC1A1, RAG2, USP19, CRCP, RABIF, SDHB, ERCC3, RNF25, ERP44, SCN1B, STOML1, ZPBP, VIPR1, GLG1,
GFI1B, PART1, CLN3, RPL19, RAB3A, GJB1, CROCCP2, MTNR1B, HSD17B11, MSRB2, PCNP, PGM5, PRDM13, VBP1, STAMBPL1, EVI5, RGS19, AP2S1, NUDT13, IDH1, TES, EXOC6B, PMS2P1, TRIM3, AMMECR1

Gene list: CDK2 knockdown 96h HEPG2
